Gene list: K562 QUERCETIN 100NM 24H
Species: Homo sapiens
Database: Enrichr library Sciplex Drug Perturbation Signatures 2025
Set type: genes differentially expressed after treatment with a drug or compound
Resource: https://jaspar.elixir.no/

Up-regulated or higher (500):
LOC112694756, PHGDH, AKAP8L, AK3, ABHD18, LMAN1, EXOC4, ALKBH5, TRIM58, SDF2L1, SLC35E3, ALG5, FLNA, TRIM44, ACO1, TMCO1, RABGAP1L, CCDC18, DPY19L4, PDCD11, TNRC6A, MYO9B, CCNT1, STYXL1, MTX2,
GAPVD1, SLC35B4, TEAD4, SLCO2B1, STARD4, CDC16, WDHD1, CNTNAP2, ENOSF1, FAF1, SLC33A1, SLC20A1, REPS1, TUBA1C, NAV1, GABPB2, SHLD1, DDX56, CALN1, CEP135, WDPCP, VIM, APOLD1, ZDHHC7, ANO6,
MDN1, RPL37, SLC29A2, SESN1, STXBP3, ZNF326, GRB2, SPG7, PDIA5, MND1, SPAG9, RMND1, BCL2L1, CCNF, LARP1, SEC24A, GCN1, SIK2, HNRNPD, ZNF431, COG5, CCDC66, ANKRD36C, USP32, LYRM4,
ATXN2, PPP2R2A, TMEM87A, MIGA2, TRNAU1AP, RIOK3, ARHGAP6, DYRK1A, VCP, BTAF1, H1-10, SMURF1, MLXIPL, CMBL, SGO2, ARFGEF1, WASF2, TFB2M, COX6A1, SF1, ZNF385A, MOK, HMGXB3, PDIA4, DIS3L2,
MBTD1, ATP6V0B, MIB1, PDIA6, RAB12, UBR4, SLC35E1, USP21, ANKRD28, XKR3, TLK1, ADH5, GTF3C1, ISYNA1, RNF4, CTSD, ELAPOR2, HSP90B1, RNF168, NFE2L1, CDK6, SFSWAP, PRDM4, NLRP1, LIMS1,
H6PD, XRCC6, SUFU, HLCS, GGPS1, ATAD5, TANGO2, ESCO1, FARS2, SEPTIN6, NFE2L2, NOL8, HADHA, CNOT4, CLASP2, ANO10, USP49, FASN, CNOT10, ENTPD5, STIM1, MLLT10, POLG2, TRA2B, ZNF586,
SUGP2, HIRA, AHCTF1, AURKA, ATAD2B, PLOD1, ATP11B, VPS35, EPPK1, PMEPA1, SATB2, EIF3I, SMAD3, KCNK1, ELAVL1, ARB2A, SEC31A, MAP4K3, BMS1, MICU1, ENSA, CHKA, ZSCAN21, PRKCSH, USP20,
PES1, NEMF, RHOBTB3, MACF1, E2F3, ZMYM2, COX4I1, SRSF11, CBFA2T3, TBL1X, RAB11FIP1, NUDT3, PFKFB4, TTC13, LONP2, PGAP2, MRPS27, EEF2, BCAS3, BRD4, RFX2, NBAS, LATS1, N4BP2L2, ANK3,
TNFAIP8, RFX7, SMAP2, MBNL1, ARHGAP21, GABRG3, FAM120B, RAP1A, CREB1, TBCA, ZNF600, DYNC1H1, RAB10, SSH2, MAP4K4, CCT4, BLTP1, PLOD3, PEAK1, TPX2, PTGER3, AHCYL1, PHKB, HSDL2, KRIT1,
BIRC6, NEK8, PTPN2, HIP1, ACTN4, SRRM1, INTS4, MMADHC, BSG, STIL, ASCC1, WDTC1, NEK1, CDC42BPA, DPM2, WWC2, TAFA2, PWWP2A, LPIN2, MLH3, NIPBL, ZNF101, ANKS6, TASOR2, PSME4,
MKI67, SLC30A5, CDH12, BUB3, RAB28, CRLF3, JTB, GOLGA3, SLC25A16, SELENOI, MYT1, TAF1, FLNB, EIF2B3, CDCP1, NR1H2, TRIP12, SPCS2, POC5, NFATC3, CCNY, STXBP5, CDKAL1, MAPK8, HIC2,
NUFIP2, PHC3, UBE2G1, ABL1, RPS11, PUM1, MBOAT2, FKBP14, JMJD1C, SERPINA2, RNF121, KLHL18, RPS6KA3, AP1B1, MUSK, DLGAP3, BUB1, NOSTRIN, EGLN1, TIAM2, IP6K1, FAR1, BRCA1, RNASE3, KIF1B,
KLHL20, HIPK2, TNRC6C, PITRM1, ADAM17, DDX39A, ASH1L, AGO3, CYRIB, FTO, UBE2V2, EXOC2, WDFY3, SNX3, QTMAN, KNTC1, LTN1, CCND1, FBXW7, PCSK6, HACD3, STK24, MYBBP1A, ZYG11A, GRINA,
LARP4, MYCBP2, CLIP1, RPS19, CLCN4, PTER, PTCD3, ECE1, CUL3, TAC4, CTPS2, SFMBT2, AFTPH, PPP1R12B, TLE5, INTS6, MCL1, RHAG, THRB, GP6, MYSM1, FNBP4, STAT5A, GNA12, STAU2,
GSE1, DYNC2I1, ELF2, ABCA8, KMT2D, RBM19, TMOD1, EIF2A, CD53, KPNA6, LRRC8B, CRK, NDFIP1, RAB31, DYM, GALNT5, CRADD, PDE3B, WDR37, IP6K2, ACSL3, ACSBG1, TIMM17A, LBR, JPT1,
TONSL, LRIF1, RAP1B, THRAP3, MCM3AP, ATP2B1, CDC45, RAD51B, RBL1, ATP9B, TRRAP, ZNF429, ECHDC1, USP34, NUP153, DCAF10, SQSTM1, XPR1, CPPED1, ENO1, CLIP2, MANBA, SLC25A2, CAPZB, ETF1,
PRIM2, PTPRA, LMNA, PLPBP, RTL10, NRF1, TRAK1, TCF12, LIN54, MGA, STRN, UTP4, SDCCAG8, PPP6R3, BICD1, ZBTB43, POLR1B, EXOC6, PRRC2C, NUP205, GDI2, ADAMTS6, DHTKD1, THUMPD2, UBAP2,
PHF14, LDAH, USP24, AGAP1, ASCC3, PKN2, DIAPH3, NUP88, HELZ, MYH9, BCOR, COX7A2L, SCAF1, FBXL17, MAGT1, EIF3L, HNRNPAB, COPA, GPATCH8, EIF3B, KANSL1, UBE3C, RPL13A, PPP1R2, GOLGA2,
PPP3CB, SMG5, BZW2, UBB, NCOA6, RENBP, ESYT1, PA2G4, MCAM, HOMER1, NFATC2IP, ZMYM4, CDK5RAP2, TM9SF4, AVL9, NIBAN1, SURF4, AAK1, PHF19, PPM1E, RMND5B, SQLE, ATP2A2, PRKDC, EPS15,
HS2ST1, CAPNS1, PPARGC1B, SBF2, GNB1, SMCHD1, MTO1, RPL23, FAM222B, SRPK1, MYO1D, HP1BP3, PSMD2, FBXO11, OSGEP, TTL, KIF14, ANAPC1, CNST, ILRUN, DENND1B, CLIC4, KDM4C, VPS53, NOP58

Down-regulated or lower (498):
AATF, ABCC4, ABHD2, ABHD5, ACACA, ACAP2, ACBD3, ACIN1, ACLY, ACSL4, ACSS2, ACTR2, ADGRB3, ADTRP, AHNAK, AIG1, AKAP9, AKIRIN1, ALDH1A1, ALDOC, AMBRA1, ANK1, ANKIB1, ANKRD13C, ANP32B,
AP2M1, AP3B1, APBA2, APTX, ARID1A, ARID1B, ARID2, ARID4B, ASF1B, ASPH, ATAD2, ATAD3B, ATF7IP, ATP11A, ATP13A3, ATP5F1C, ATP6V1A, ATRN, BCKDHB, BCORL1, BMPR2, BRAF, BRK1, BTBD9, CA12,
CAPN2, CCDC57, CCDC88A, CCDC91, CD151, CD2AP, CDC7, CDCA2, CDK8, CENPB, CENPF, CENPP, CEP128, CEP170, CEP83, CERS6, CFDP1, CFH, CHMP4B, CHST11, CLCN5, CLSTN1, CLTC, CMTM4, CNNM2,
CNOT1, CPEB4, CREB3L2, CREBBP, CRPPA, CSMD1, CSNK2A2, CTNNA1, CTR9, CUX1, CYCS, DAND5, DCHS2, DENND1A, DENR, DHDDS, DMXL2, DNAAF5, DNAJC10, DNAJC7, DNM2, DNMT1, DOCK11, DOCK8, DSG2,
DTNBP1, EHBP1, EIF2AK1, EIF2S3, EIF3A, EIF4B, EIF4G1, EIF4G3, ELOF1, ELOVL5, ELP2, EMP3, EP300, ERC1, ERCC6, ESRRB, ESYT2, ETFA, ETV6, EXOSC1, FAM135A, FAM13A, FAM168B, FAM193A, FAM241A,
FBXL4, FBXO17, FBXO42, FGD6, FN1, FNDC3B, FOXK2, FOXO3, FOXP1, FRYL, GAB2, GALNT15, GALNTL6, GAPDH, GARRE1, GATAD2B, GLG1, GNPDA1, GOLGA4, GON4L, GPATCH4, GPBP1L1, GPR107, GRSF1, GSR,
GTF2H3, GTPBP10, GULP1, H4C8, HADHB, HBE1, HBG2, HBZ, HDAC8, HIBCH, HMBOX1, HMGA1, HMGXB4, HNRNPU, HNRNPUL1, HOOK2, HSF1, HSPA8, HSPD1, IBTK, IGF2BP2, ILF3, ITPRID2, JAK1, KATNBL1,
KCNQ5, KDM5A, KHSRP, KIF18B, KIF2A, KIF4A, KIF5B, KIZ, KLHDC10, KLHDC4, KLHL24, KLHL7, KMT2A, KRT8, KSR1, LARP4B, LARS1, LCOR, LCORL, LCP2, LEPROT, LIFR, LMAN2, LMAN2L, LMO2,
LONP1, LRIG1, LRP12, LTAP1, LTBP4, LUZP1, LYPLA1, MACROD1, MAML2, MAP1B, MAP3K4, MAP3K7, MARCHF3, MARCHF6, MBD5, MCM3, MCM4, MCM8, MCPH1, MED27, MEF2C, MEGF8, MEIS2, MFSD11, MIA3,
MICU2, MINDY2, MLEC, MLXIP, MOB1B, MPHOSPH8, MPHOSPH9, MPRIP, MPZL1, MRPL13, MSH3, MSI2, MTCH2, MTHFR, MTPN, MTREX, MYB, MYO18A, MYO18B, MYO1E, MZF1, MZT2B, NACA, NBEAL1, NCAM2,
NCOA2, NCOR1, NDUFA10, NDUFAB1, NDUFS1, NEDD4L, NFAT5, NFIA, NFX1, NGLY1, NKTR, NOL4L, NPLOC4, NR2C2, NRIP1, NSMAF, NSMCE2, NUCKS1, NUDC, NUDT21, NUP210, NUP98, OAZ1, OSBPL6, OTUD5,
P4HA1, PARD3, PARK7, PCDH9, PCGF3, PCMTD1, PCNT, PDS5A, PEBP1, PHACTR4, PHF3, PI4KA, PICALM, PIK3C2A, PIK3R4, PIP4K2A, PITPNB, PJA2, PKD1, PKM, PKNOX1, PLD3, PNPT1, POGZ, POM121C,
PPIL2, PPIP5K2, PPP2R3C, PPP3CA, PRKAA1, PRKAR2B, PRKCA, PRKCB, PROC, PROS1, PRRC2B, PSPC1, PTPN7, PTPRJ, QKI, QRICH1, QSER1, RABEP2, RABEPK, RABL6, RAD21, RAD54L, RAI14, RANBP9, RAPGEF2,
RBBP4, RBL2, RBM14-RBM4, RBM20, RBM28, RBPJ, RC3H2, RDX, REDIC1, REEP3, RERE, REV3L, RFWD3, RHBDD1, RHOT1, RNF213, RORA, RPL12, RPL15, RPL18, RPL23A, RPL31, RPL32, RPLP0, RPLP2,
RPN1, RPS18, RPS2, RPS6KC1, RRAS2, RSRC1, RTN3, RTN4, RUBCN, SACK1A, SAMSN1, SCARB1, SCLT1, SCMH1, SEC22C, SEC24D, SEL1L3, SENP2, SET, SETD2, SETD5, SETDB2, SF3A3, SFTPA2, SH3GLB1,
SHPRH, SIK3, SINHCAF, SIPA1L1, SIPA1L3, SLA2, SLC11A2, SLC20A2, SLC25A37, SLC2A3, SLC38A1, SLC39A11, SLC3A2, SLC6A6, SLC6A8, SMC4, SMYD3, SNAP29, SND1, SNX24, SNX29, SOAT1, SORCS1, SPPL3, SPRED2,
SPTLC2, SREBF2, SRSF10, SRSF4, SSBP2, SSBP3, SSX2IP, ST6GAL1, STIP1, STK4, STRIP2, STX12, STXBP4, SUCLG2, SUPT3H, TACC3, TAF4, TAF4B, TANC2, TAPBP, TBC1D14, TBCD, TCAIM, TCF3, TCF7L2,
TELO2, TERF2, TET1, TEX10, TFDP2, TGFB1, THOC2, TIMP1, TJP1, TMEM120B, TMEM165, TMEM209, TMEM245, TNIK, TOP2B, TOP6BL, TOPBP1, TPI1, TRAP1, TRAPPC8, TRIM24, TRPM7, TTC17, TTC28, TTC7B,
TUSC3, TXNRD1, UBA2, UBA6, UBAC1, UBAC2, UBE2E1, UBE2G2, UBE4B, UBN2, UBP1, UBQLN1, UBR5, UBTF, UBXN4, UPF3A, USP12, USP15, USP8, UTP6, VAPA, VCL, VIRMA, VPS13A, VPS45,
WDR26, WDR76, WSB1, WT1, WWOX, XPO5, XRCC2, YIF1B, ZCCHC14, ZCCHC7, ZDHHC14, ZFAND3, ZFPM2, ZFX, ZNF106, ZNF124, ZNF638, ZNF654, ZNF804A, ZRANB2, ZRANB3, ZSCAN5A, ZZZ3
